Organism: Homo sapiens
Source: Enrichr library LINCS L1000 Chem Pert
Set type: genes differentially expressed after treatment with a drug or compound
Resource: https://clue.io/

Up-regulated or higher (47):
- AASS (aminoadipate-semialdehyde synthase)
- ABCF2 (ATP binding cassette subfamily F member 2)
- ADD3 (adducin 3)
- ADH5 (alcohol dehydrogenase 5 (class III), chi polypeptide)
- ADM (adrenomedullin)
- ANKRA2 (ankyrin repeat family A member 2)
- ANKRD26 (ankyrin repeat domain 26)
- APC2 (APC regulator of Wnt signaling pathway 2)
- APEH (acylaminoacyl-peptide hydrolase)
- ARHGEF15 (Rho guanine nucleotide exchange factor 15)
- ASPH (aspartate beta-hydroxylase)
- ASRGL1 (asparaginase and isoaspartyl peptidase 1)
- BIRC2 (baculoviral IAP repeat containing 2)
- C5 (complement C5)
- CARD10 (caspase recruitment domain family member 10)
- CASP1 (caspase 1)
- CCL25 (C-C motif chemokine ligand 25)
- CDH3 (cadherin 3)
- CDHR1 (cadherin related family member 1)
- CENPS (centromere protein S)
- CEP76 (centrosomal protein 76)
- CFAP68 (cilia and flagella associated protein 68)
- CHN2 (chimerin 2)
- COCH (cochlin)
- CPD (carboxypeptidase D)
- CUL4B (cullin 4B)
- CYP2A7 (cytochrome P450 family 2 subfamily A member 7)
- DHX9 (DExH-box helicase 9)
- EDA2R (ectodysplasin A2 receptor)
- ERAL1 (Era like 12S mitochondrial rRNA chaperone 1)
- ERLIN1 (ER lipid raft associated 1)
- EYA2 (EYA transcriptional coactivator and phosphatase 2)
- GHR (growth hormone receptor)
- GTF2H3 (general transcription factor IIH subunit 3)
- LIMS1 (LIM zinc finger domain containing 1)
- NAXD (NAD(P)HX dehydratase)
- NKAPD1 (NKAP domain containing 1)
- NOTCH1 (notch receptor 1)
- NPEPL1 (aminopeptidase like 1)
- PKLR (pyruvate kinase L/R)
- PKP3 (plakophilin 3)
- POU3F2 (POU class 3 homeobox 2)
- PPP1R14B (protein phosphatase 1 regulatory inhibitor subunit 14B)
- REEP4 (receptor accessory protein 4)
- RPA1 (replication protein A1)
- TCP11L1 (t-complex 11 like 1)
- VAV3 (vav guanine nucleotide exchange factor 3)

Down-regulated or lower (20):
- ADRA1A (adrenoceptor alpha 1A)
- PIK3R3 (phosphoinositide-3-kinase regulatory subunit 3)
- ZNHIT2 (zinc finger HIT-type containing 2)
- CCND3 (cyclin D3)
- LOC100499177
- C2 (complement C2)
- CALM3 (calmodulin 3)
- NUP133 (nucleoporin 133)
- PLCB3 (phospholipase C beta 3)
- TMEM230 (transmembrane protein 230)
- ASB4 (ankyrin repeat and SOCS box containing 4)
- GATA3 (GATA binding protein 3)
- CYP1A1 (cytochrome P450 family 1 subfamily A member 1)
- IL16 (interleukin 16)
- ICAM3 (intercellular adhesion molecule 3)
- GFRA2 (GDNF family receptor alpha 2)
- HLA-DRA (major histocompatibility complex, class II, DR alpha)
- APMAP (adipocyte plasma membrane associated protein)
- NRG1 (neuregulin 1)
- ACO2 (aconitase 2)

Gene set: CPC006 HT29 24H-mst- 312-11.1
